Gene list: BRD-K85402309_dovitinib_A549_24_h_1.11_um
Species: Homo sapiens
Database: Harmonizome dataset LINCS L1000 CMAP Signatures of Differentially Expressed Genes for Small Molecules
Set type: small molecule perturbation
Association: gene-small molecule associations by differential expression of gene following small molecule perturbation
Measurement: gene expression by L1000 assay

Increased expression (70):
- SNAI2 (snail family transcriptional repressor 2)
- GAS6 (growth arrest specific 6)
- IGHM (immunoglobulin heavy constant mu)
- ANXA4 (annexin A4)
- ZMAT3 (zinc finger matrin-type 3)
- AMDHD2 (amidohydrolase domain containing 2)
- KRT14 (keratin 14)
- SDC4 (syndecan 4)
- FDXR (ferredoxin reductase)
- BNIP3L (BCL2 interacting protein 3 like)
- GM2A (ganglioside GM2 activator)
- MYLK (myosin light chain kinase)
- CHAC1 (ChaC glutathione specific gamma-glutamylcyclotransferase 1)
- RBKS (ribokinase)
- GLS (glutaminase)
- TP53TG1 (TP53 target 1)
- TIPARP (TCDD inducible poly(ADP-ribose) polymerase)
- TNFRSF10B (TNF receptor superfamily member 10b)
- F5 (coagulation factor V)
- FAS (Fas cell surface death receptor)
- COL11A1 (collagen type XI alpha 1 chain)
- DUSP1 (dual specificity phosphatase 1)
- ASAH1 (N-acylsphingosine amidohydrolase 1)
- CXADR (CXADR cell adhesion molecule)
- F13A1 (coagulation factor XIII A chain)
- BEX4 (brain expressed X-linked 4)
- SLC1A4 (solute carrier family 1 member 4)
- AKR1C2 (aldo-keto reductase family 1 member C2)
- CADM1 (cell adhesion molecule 1)
- SCD (stearoyl-CoA desaturase)
- FOSB (FosB proto-oncogene, AP-1 transcription factor subunit)
- CCNG1 (cyclin G1)
- BTG2 (BTG anti-proliferation factor 2)
- NEBL (nebulette)
- DDX17 (DEAD-box helicase 17)
- SESN1 (sestrin 1)
- RPS27L (ribosomal protein S27 like)
- DKK3 (dickkopf Wnt signaling pathway inhibitor 3)
- ALDH5A1 (aldehyde dehydrogenase 5 family member A1)
- H2AC6 (H2A clustered histone 6)
- GSDME (gasdermin E)
- ASS1 (argininosuccinate synthase 1)
- RBP4 (retinol binding protein 4)
- ORAI3 (ORAI calcium release-activated calcium modulator 3)
- DDB2 (damage specific DNA binding protein 2)
- TIGAR (TP53 induced glycolysis regulatory phosphatase)
- LDOC1 (LDOC1 regulator of NFKB signaling)
- RFX5 (regulatory factor X5)
- ASNS (asparagine synthetase (glutamine-hydrolyzing))
- CDKN1A (cyclin dependent kinase inhibitor 1A)
- ATP6V1D (ATPase H+ transporting V1 subunit D)
- DNAJC12 (DnaJ heat shock protein family (Hsp40) member C12)
- TPP1 (tripeptidyl peptidase 1)
- GJA1 (gap junction protein alpha 1)
- PMAIP1 (phorbol-12-myristate-13-acetate-induced protein 1)
- FCGBP (Fc gamma binding protein)
- AMIGO2 (adhesion molecule with Ig like domain 2)
- PIEZO2 (piezo type mechanosensitive ion channel component 2)
- TSC22D3 (TSC22 domain family member 3)
- VDAC1 (voltage dependent anion channel 1)
- BAX (BCL2 associated X, apoptosis regulator)
- FOXN3 (forkhead box N3)
- PON2 (paraoxonase 2)
- PCK2 (phosphoenolpyruvate carboxykinase 2, mitochondrial)
- 1060P11.3
- CFB (complement factor B)
- TRIM22 (tripartite motif containing 22)
- ATF3 (activating transcription factor 3)
- YPEL5 (yippee like 5)
- NXN (nucleoredoxin)

Decreased expression (91):
ANP32E, ARHGDIB, ASPM, ASRGL1, ATAD2, AURKA, AURKB, BIRC5, BLM, BRCA1, BUB1, CA12, CCNA2, CCNB2, CDC20, CDC25A, CDC45, CDC6, CDKN3, CENPA, CENPE, CEP55, CHI3L1, CXCL8, DBF4,
DLGAP5, DSCC1, E2F8, ECT2, EFEMP1, ELANE, FABP5, FBXO5, FEN1, GINS2, GTSE1, H1-0, H4C3, HAT1, HJURP, HMGB2, IFI16, IGFBP2, ISLR, KIF14, KIF15, KIF18B, KIF20A, KIF4A, KRT19,
LEF1, LMNB1, LMNB2, LTF, LYZ, MCM3, MCM4, MCM5, MFAP2, MYBL2, NBL1, NCAPD3, NCAPG, NCAPH, NDC80, NDRG2, NEIL3, NR2F2, PCLAF, PDE4B, PLK1, PLK4, POLE2, POSTN, PRAME,
PRC1, RFC2, RFC4, RRM2, SERPINE2, SHCBP1, SIVA1, SNRPB, SPC25, STIL, TACC3, TPX2, TRBC1, TTK, VRK1, YKT6
